Organism: Mus musculus (genes given as human orthologs)
Source: ChEA3 benchmark signatures
Content: genes that go down after a single transcription factor is knocked out, knocked down or overexpressed (GEO study)

Genes (136):
- SLC2A3 (solute carrier family 2 member 3)
- MRGPRE (MAS related GPR family member E)
- CYSLTR2 (cysteinyl leukotriene receptor 2)
- INSIG1 (insulin induced gene 1)
- TSPAN9 (tetraspanin 9)
- GIMAP6 (GTPase, IMAP family member 6)
- FDFT1 (farnesyl-diphosphate farnesyltransferase 1)
- ITGAE (integrin subunit alpha E)
- SAMSN1 (SAM domain, SH3 domain and nuclear localization signals 1)
- FIS1 (fission, mitochondrial 1)
- MEI4 (meiotic double-stranded break formation protein 4)
- RASA4 (RAS p21 protein activator 4)
- MIR16-1 (microRNA 16-1)
- TESPA1 (thymocyte expressed, positive selection associated 1)
- CDH1 (cadherin 1)
- DYNLT5 (dynein light chain Tctex-type family member 5)
- KDM7A (lysine demethylase 7A)
- MCOLN3 (mucolipin TRP cation channel 3)
- NKG7 (natural killer cell granule protein 7)
- CTSE (cathepsin E)
- SLC14A1 (solute carrier family 14 member 1 (Kidd blood group))
- TRIB2 (tribbles pseudokinase 2)
- IDI1 (isopentenyl-diphosphate delta isomerase 1)
- BCL11A (BCL11 transcription factor A)
- RAB19 (RAB19, member RAS oncogene family)
- RASGRF2 (Ras protein specific guanine nucleotide releasing factor 2)
- CD2 (CD2 molecule)
- SSTR2 (somatostatin receptor 2)
- XIST (X inactive specific transcript)
- SERPINI1 (serpin family I member 1)
- ATP1B1 (ATPase Na+/K+ transporting subunit beta 1)
- INA (internexin neuronal intermediate filament protein alpha)
- RGS1 (regulator of G protein signaling 1)
- MTRR (5-methyltetrahydrofolate-homocysteine methyltransferase reductase)
- TUBB2A (tubulin beta 2A class IIa)
- KLHL4 (kelch like family member 4)
- ARHGAP26 (Rho GTPase activating protein 26)
- F2R (coagulation factor II thrombin receptor)
- EHD3 (EH domain containing 3)
- PLCG2 (phospholipase C gamma 2)
- ZMAT5 (zinc finger matrin-type 5)
- BLK (BLK proto-oncogene, Src family tyrosine kinase)
- IL2RA (interleukin 2 receptor subunit alpha)
- DCLK2 (doublecortin like kinase 2)
- PPM1L (protein phosphatase, Mg2+/Mn2+ dependent 1L)
- SORL1 (sortilin related receptor 1)
- CD8A (CD8 subunit alpha)
- IL12RB2 (interleukin 12 receptor subunit beta 2)
- CD93 (CD93 molecule)
- GIMAP7 (GTPase, IMAP family member 7)
- SLC25A53 (solute carrier family 25 member 53)
- RFTN1 (raftlin, lipid raft linker 1)
- GOT1 (glutamic-oxaloacetic transaminase 1)
- CYP39A1 (cytochrome P450 family 39 subfamily A member 1)
- SNX10 (sorting nexin 10)
- RAB37 (RAB37, member RAS oncogene family)
- CCR9 (C-C motif chemokine receptor 9)
- HMGCS2 (3-hydroxy-3-methylglutaryl-CoA synthase 2)
- TES (testin LIM domain protein)
- KMO (kynurenine 3-monooxygenase)
- CD44 (CD44 molecule (IN blood group))
- ARID5B (AT-rich interaction domain 5B)
- PRELID2 (PRELI domain containing 2)
- RUNX3 (RUNX family transcription factor 3)
- CCR4 (C-C motif chemokine receptor 4)
- BATF (basic leucine zipper ATF-like transcription factor)
- PRR13 (proline rich 13)
- VDR (vitamin D receptor)
- CARD6 (caspase recruitment domain family member 6)
- DENND3 (DENN domain containing 3)
- DNAI4 (dynein axonemal intermediate chain 4)
- CELF2 (CUGBP Elav-like family member 2)
- SLC9A9 (solute carrier family 9 member A9)
- CYP51A1 (cytochrome P450 family 51 subfamily A member 1)
- CD52 (CD52 molecule)
- CTLA4 (cytotoxic T-lymphocyte associated protein 4)
- IL7R (interleukin 7 receptor)
- VAMP4 (vesicle associated membrane protein 4)
- RGS18 (regulator of G protein signaling 18)
- CD53 (CD53 molecule)
- CD74 (CD74 molecule)
- CD72 (CD72 molecule)
- HMGCR (3-hydroxy-3-methylglutaryl-CoA reductase)
- BCAT1 (branched chain amino acid transaminase 1)
- HMGCS1 (3-hydroxy-3-methylglutaryl-CoA synthase 1)
- PLA2G4C (phospholipase A2 group IVC)
- RAB33A (RAB33A, member RAS oncogene family)
- SLC17A4 (solute carrier family 17 member 4)
- MVD (mevalonate diphosphate decarboxylase)
- PADI2 (peptidyl arginine deiminase 2)
- CD69 (CD69 molecule)
- FDPS (farnesyl diphosphate synthase)
- PSD4 (pleckstrin and Sec7 domain containing 4)
- LSS (lanosterol synthase)
- EPCAM (epithelial cell adhesion molecule)
- ITGB2 (integrin subunit beta 2)
- FABP5 (fatty acid binding protein 5)
- ATP8B4 (ATPase phospholipid transporting 8B4 (putative))
- GPR65 (G protein-coupled receptor 65)
- PGLYRP2 (peptidoglycan recognition protein 2)
- IL12RB1 (interleukin 12 receptor subunit beta 1)
- CPA3 (carboxypeptidase A3)
- MZB1 (marginal zone B and B1 cell specific protein)
- RAP1GAP2 (RAP1 GTPase activating protein 2)
- TUBB2B (tubulin beta 2B class IIb)
- AIM2 (absent in melanoma 2)
- SLC37A3 (solute carrier family 37 member 3)
- MIR128-1 (microRNA 128-1)
- SCIN (scinderin)
- ADGRG3 (adhesion G protein-coupled receptor G3)
- MFSD8 (major facilitator superfamily domain containing 8)
- CLEC12A (C-type lectin domain family 12 member A)
- FANCI (FA complementation group I)
- TAMALIN (trafficking regulator and scaffold protein tamalin)
- SPNS3 (SPNS lysolipid transporter 3, sphingosine-1-phosphate (putative))
- TOX2 (TOX high mobility group box family member 2)
- ITGA4 (integrin subunit alpha 4)
- ZCWPW1 (zinc finger CW-type and PWWP domain containing 1)
- NEFH (neurofilament heavy chain)
- TMSB10 (thymosin beta 10)
- LPAR2 (lysophosphatidic acid receptor 2)
- LIFR (LIF receptor subunit alpha)
- RUMY1 (regulator of UNG2 and MKLN1 interacting yippee protein 1)
- HCST (hematopoietic cell signal transducer)
- ARAP2 (ArfGAP with RhoGAP domain, ankyrin repeat and PH domain 2)
- ST6GALNAC1 (ST6 N-acetylgalactosaminide alpha-2,6-sialyltransferase 1)
- PLAAT3 (phospholipase A and acyltransferase 3)
- COLQ (collagen like tail subunit of asymmetric acetylcholinesterase)
- SLC15A2 (solute carrier family 15 member 2)
- LONRF1 (LON peptidase N-terminal domain and ring finger 1)
- MSMO1 (methylsterol monooxygenase 1)
- RNF125 (ring finger protein 125)
- FIGNL1 (fidgetin like 1)
- SERPINE2 (serpin family E member 2)
- CLCN5 (Cl-/H+ antiporter 5)
- MFSD2A (MFSD2 lysolipid transporter A, lysophospholipid)

Experiment: IKZF1 KO MOUSE GSE46093 CREEDSID GENE 2547 DOWN
